Gene list: AR knockdown 96h HEPG2
Species: Homo sapiens
Database: Enrichr library L1000 Kinase and GPCR Perturbations
Set type: genes differentially expressed after knockdown, knockout, mutation or overexpression of the named gene
Resource: https://clue.io/

Up-regulated or higher (300):
A4GALT, ABCG4, ABHD8, ABI2, ACADL, ACKR5, ACR, ADAM22, ADAM30, ADAMTS6, ADCY1, AGFG1, AGR2, AKAP17A, AKAP9, ALG13, ANKMY1, ANKS1B, APOL2, ARFGEF2, ARHGAP33, ARHGEF12, ARHGEF15, ASMTL-AS1, ATN1,
ATP6V0A2, ATXN2L, ATXN3, AVPR1A, B4GALNT1, BMP8A, BRAF, BRAP, BTG4, BTNL2, BTRC, C1D, C22orf31, CABP1, CABYR, CACNA1I, CAMK4, CCDC70, CCIN, CCNT2, CCT8L2, CDC40, CDK13, CDKL2, CELF3,
CEP135, CFAP410, CFAP74, CHRNA2, CLTC, CMKLR2, CRYBB3, CRYBG2, CST8, CTAGE11P, CTAGE9, CXCR6, CYP2D6, CYP2R1, CYP7B1, DCLRE1A, DDIT3, DGKE, DIPK2B, DLG1, DLG2, DOC2A, DRD2, DTX3, DYRK1A,
ECHDC3, EDA, EDRF1, EED, ELP6, EMX1, EPB41L4A-DT, EPB41L5, FAM124B, FAM153A, FAM76A, FASLG, FASTKD2, FASTKD4, FBXW11, FKRP, FLJ11710, FMNL1, FNDC11, FRMPD4, FSCN2, FSTL4, GABPB1, GCGR, GGNBP2,
GJC2, GPR135, GPR4, GPR63, GPT, GRIP1, GRIP2, GRK3, GRM5, GTF3C5, GUCY1A2, GUSBP11, H2AC4, HAP1, HIGD1B, HLA-DRB6, HS6ST1, HSP90AA1, HTR1A, HTR4, HUS1, HYDIN, ICAM5, IGF2R, IL36A,
INCENP, IZUMO4, KALRN, KATNBL1, KCNA4, KCND3, KCNJ8, KCTD17, KIAA1614, KIF17, KIF25, KRI1, KRIT1, KSR1, L3MBTL1, LAMA1, LAX1, LINC00115, LMTK2, LOC100129648, LOC100506571, LOC100507284, LOC100507424, LOC399491, LOC441601,
LOC79015, LRRC3, LRRC36, LRRC37BP1, LRRC8B, LYZL6, MACO1, MAPK8, MARCHF5, MAST1, MCOLN1, MEF2D, MEGF6, METTL1, MIER2, MMP1, MOB4, MTRF1, MUC8, MYO5A, NACA, NCOA2, NEURL1, NFKB2, NFKBIB,
NFRKB, NHERF4, NHLH1, NKX2-8, NLRP1, NME6, NOL12, NOS1, NPFFR1, NUP50, OR7E24, P2RX2, PADI1, PAX1, PCDHGA8, PCDHGB5, PEX1, PHKA1, PHTF2, PICALM, PIDD1, PIWIL2, PLXNA2, PMS2P2, POLM,
POLR1HASP, POLR2A, POM121L9P, POU6F1, PPP2CA, PPRC1, PRAF2, PRKN, PRMT8, PRPS1L1, PRSS22, PTENP1, PTPN12, RAB11FIP2, RAD23B, RBM19, RBM26, RBM48, RBMXL2, RBPJL, RER1, RGSL1, RIMS2, RIPPLY3, RNF8,
ROBO4, RPL18, RPL23AP53, RRN3, RRN3P1, RTCA, S100A5, S1PR2, SCLY, SCN5A, SCN8A, SDHB, SEC61A2, SELL, SETD4, SIM1, SLC4A5, SMG1, SMNDC1, SNAI1, SNRK, SOX5, SP1, SPIN2A, SPN,
SQSTM1, SRSF10, SRSF5, SSTR3, STAM2, STXBP6, SUGP1, SUV39H2, SYNGR4, TAF1C, TAF7L, TAOK2, TBR1, TBXT, TCP10L, TDG, TEX11, TEX41, TFDP3, TFIP11, TFR2, TLX2, TNR, TRAP1, TRAPPC10,
TREML2, TRIM46, TRIM62, TRIP12, TRMO, TRPV5, TSR1, TTC22, TTLL5, TXLNG, UBE3A, USP33, VEZT, WAPL, ZBTB24, ZC3HAV1, ZKSCAN1, ZMAT4, ZNF174, ZNF208, ZNF276, ZNF335, ZNF343, ZNF473, ZNF614

Down-regulated or lower (300):
ABCF2, ACADVL, ADAM18, ADAM5, ADAP1, ADRA1A, ALLC, AMOT, ANXA4, APEX1, ARHGAP26, ASB4, ASTE1, ATMIN, ATOH1, BAIAP2L2, BCKDK, BCL7C, BFSP2, BPY2, BRD7P3, BTN1A1, C13ORF41, C14orf93, C22orf46P,
C3orf36, CABP5, CACNG5, CADM4, CAPN10, CASC3, CCHCR1, CCL24, CD101, CD22, CD300C, CDKL5, CEACAM21, CEACAM3, CEP104, CFAP46, CHRNA4, CLIC4, CMA1, COL19A1, CORT, CRHR2, CRX, CTDSP1, CUX1,
CYP2A7P1, DALRD3, DARS2, DHRS12, DIAPH2-AS1, DLGAP1, DLX4, DMP1, DNAJB5, DOCK5, DOK3, DUS2, DUS4L, EEF1A1, EEF1G, EN2, EPM2A, EPRS1, ESRRB, ETV2, EVI5, FGF22, FOXN1, GAB1, GABARAPL2,
GABRR2, GAPDH, GLRA1, GMEB2, GML, GNL3LP1, GP5, GPR37L1, GPR39, GPR50, GPR75, GRM8, GRN, GSN-AS1, H2BC11, H2BC13, H2BC15, H2BC17, H3C1, H4C13, H4C4, H4C6, HADHA, HCFC1, HCN4,
HDAC3, HDGF, HES2, HFE, HNRNPA3P1, HOXA4, HOXC13, HOXD12, HS3ST3B1, HSD17B10, HTR1D, HUNK, ICMT, IFNA14, IFNA21, IGHA1, IL1RAP, IL23A, INSL6, INSRR, IST1, ITPK1, JAK3, JMJD4, JPH2,
KAT8, KCNH1, KCNQ3, KIAA1654, KLHL35, KLHL36, KLRA1P, KRT12, KRT3, KRT37, KRT38, LARGE1, LILRA1, LINC00474, LOC100131532, LOC100507164, LOC1720, LOC51145, LOC57399, LPAL2, LRRC14, LRRC23, MAG, MAP4, MAPK4,
MBL1P, MC3R, MELTF, MGC2889, MINAR1, MIP, MIR622, MMP27, MPL, MTHFSD, MTMR8, MTNR1B, MUC7, MUTYH, MYO7B, NAGLU, NCKIPSD, NDUFAF5, NEK1, NIN, NKX6-1, NOVA2, NSL1, NUP85, OGG1,
OR1A1, OR1G1, OR2H2, OR3A2, OR6A2, OTOR, OVOL2, PACC1, PADI4, PCDHA2, PCDHA6, PDC, PDLIM7, PDZD7, PIK3R4, PLA2G2E, PLA2G2F, POU3F4, PPBPP2, PPP1R12B, PRDM16, PRELID3A, PRMT2, PSG11, PSPN,
PTPRA, PYCR3, QPCTL, RAB40A, RAB8A, RAB9BP1, RARS2, RBBP9, RBMX2, RBP3, RERE, RFXAP, RNF2, RPL13, RPL15, RPL22, RPL23A, RPL27, RPL30, RPL32, RPL7A, RPLP0, RPLP1, RPS10, RPS13,
RPS15A, RPS18, RPS29, RPS6, RPSA, RRP8, RTCB, RWDD2A, SAMD4A, SCIN, SCNN1D, SGCA, SIGLEC7, SIGLEC8, SIRPB1, SKP1, SLC19A4P, SLC22A17, SLC24A1, SLC35A1, SLC5A12, SLC9A5, SLC9A7, SMAD9, SMIM2,
SMPD1, SMR3A, SOS2, SP3P, SPATA31C2, SPTB, SSTR5, SSX2IP, TADA3, TAS2R4, TAS2R9, TEDAR, TES, TEX13A, TEX13B, TEX261, THRA, TIMP1, TLL2, TLN2, TLR8, TMEM127, TMEM214, TNKS, TPI1,
TPM1, TRAV8-3, TRIM3, TRPC7, TRPM3, TTC12, TTTY2, UBE2D2, UBE2D4, UNC93A, USP49, VCL, VSX1, WARS2, WDR77, WDTC1, XYLB, ZBTB14, ZHX3, ZIC4, ZNF205-AS1, ZNF214, ZNF79, ZNF821, ZXDB
